# naftifine-2974

Organism: Homo sapiens
Source: Harmonizome dataset CMAP Signatures of Differentially Expressed Genes for Small Molecules
Set type: small molecule perturbation
Association: gene-small molecule associations by differential expression of gene following small molecule perturbation
Measurement: gene expression by microarray

Increased expression (100):
ADCY9, AFDN, AK1, ALDH7A1, ANTXR1, APLP2, ARHGAP1, ARID4B, ATP1B1, AXIN1, BCL2, BICD1, BTD, CAT, CCR9, CEP164, CLCN4, CNTN1, CPEB3, CUX1, CYP3A4, CYP3A5, DZIP3, ENG, ENTPD1,
ENTPD7, EPHB2, FAABTP, FBXL6, FRS3, FSHB, FSTL3, FUT6, FXYD2, GIT1, GSDMB, H3C8, HNMT, HNRNPU, HOXA5, IGFBP2, IGHG1, IL6ST, ILRUN, ISG20L2, IZUMO4, KHK, LILRB3, LIME1, LTB4R,
MGAT3, MMP14, MMP25, MPDZ, MTUS1, MYBPH, MYH14, NECTIN2, NEUROD4, NLRP3, NOL3, PDE12, PDE4D, PDLIM7, PHF3, PLAT, PLCD1, PTAFR, RBFOX2, RGS5, RPL13, RUNX1, RYR1, SBNO2, SFTPB,
SH2D3A, SIRT4, SLC11A1, SLC23A2, SLC44A1, SLC66A1, SLC67A1-AS, SMAD3, SMPD2, SNCA, SPTAN1, ST3GAL6, TCP10L, THBS3, TMCC1, TOP3B, TRAPPC14, TRPC1, VIPR2, WWP2, ZNF492, ZNF512B, ZNF609, ZNF747, ZSCAN18

Decreased expression (99):
RAB23, RNF31, MAP3K14, METTL2B, BHLHE41, RELB, MFSD11, SIL1, PROCR, ARHGAP11A, KIF13B, MAP3K3, TMEM242, TMA16, PNPLA6, PKN1, RNF2, KIAA0319L, BBS10, SCAI, SLC3A1, BICRA, NOTCH1, TCEA2, CD320,
ADGRE2, GDPD3, PIGH, STBD1, CLGN, GNA12, GTF2IRD1, UNC93B1, TNFRSF12A, FAAP100, IFNA14, CD101, TEDC2, GLCE, IRF7, MAP1S, ENAH, STEAP3, F3, FURIN, MAP3K11, SYNE3, RNF144A, C22orf46P, FER,
SUSD6, CYP17A1, TMUB2, DUSP4, MANSC1, GSTA4, IL24, VPS33A, FBXL7, LIMD2, PRAF2, ALS2CL, KIF3B, LZTS3, EDC4, GEM, CASP3, MACF1, RGP1, CDKN1A, ABCA5, ACAD10, RHOBTB2, LRP3, FZD2,
CES3, RGS13, SREBF1, IL11RA, F13A1, EPHX1, HNRNPA3P1, CHAC1, TBX19, TRIM9, ZBTB10, FCGRT, AGPAT4, ZNF506, SGCE, RUSC2, BCORL1, MX1, APOBR, RFXAP, NDUFAF7, DHRS11, S1PR4, PARG
